Organism: Rattus norvegicus
Source: Enrichr library DrugMatrix
Set type: genes differentially expressed in rat or human cells and tissues after a compound
Resource: https://ntp.niehs.nih.gov/drugmatrix/

Up-regulated or higher (330):
Abcb10, Abcc1, Acp5, Acta2, Acyp1, Adgre5, Aif1, Akr1a1, Anapc2, Aph1a, Apoe, Arap1, Arf5, Arfgef1, Arhgap45, Arhgdib, Arhgef18, Arhgef7, Arpc1b, Asns, Atosb, Atp5mc2, Atp5pb, Atp6v1c1, Bach1,
Bap1, Baz1b, Bcas2, Bcr, Bin1, Bloc1s2, Bms1, Brd2, Brd4, Brms1, Brpf1, Bsg, C1qa, C1qb, Cabin1, Capg, Cavin1, Cavin3, Cc2d1b, Ccdc47, Cd37, Cd63, Cela1, Chd3, Chd4,
Clic2, Clic5, Clps, Clu, Cmtm7, Cndp1, Cnn2, Cnppd1, Cnpy3, Coa5, Col4a1, Copa, Copb2, Cops9, Cotl1, Cox7a2l, Cpa1, Cpb1, Crebbp, Creg1, Csrp1, Ctbp1, Ctdsp1, Ctss, Ctsz,
Cuta, Cxcl10, Cxxc5, Cyb561a3, Cybc1, Dazap1, Ddx1, Degs1, Dennd4b, Desi2, Dhrs1, Dhrs11, Dnase1l3, Dock8, Dot1l, Dynll1, Eef1b2, Eif2s1, Eif3g, Eif4a1, Eif4e2, ELA2, Eln, Entrep3, Erp29,
Ets1, Eva1b, Ewsr1, Ezh1, F5, Fam120a, Fbln5, Fbxw11, Fcgr3a, Fcmr, Fcna, Fermt3, Flna, Fmnl1, Fnbp4, Fth1, Fxyd2, Gadd45a, Gar1, Gars1, Gga3, Git2, Glmp, Gnb1, Gpr21,
Gtpbp2, Gypc, Hcfc1r1, Hck, Helz, Helz2, Hipk1, Hipk2, Hmgb2, Hmox1, Hnrnpa1, Hnrnpf, Hspa8, Iah1, Id3, Il16, Il2rg, Irf5, Isy1, Itgb2, Kansl2, Kcnn4, Khk, Kifc1, Kmt2b,
Kmt2e, Kmt5c, Lamp1, Lamtor1, Lat, Lck, Ldha, Limd2, LOC100910973, LOC366772, LOC641523, LOC682398, LOC685548, Lrg1, Lrp1, Lsp1, Ly86, Lyz2, Maf1, Map2k5, Map3k12, Mbd3, Mepce, Micos10, Mob1a,
Mrps18b, Myh9, Myo1g, Myo9b, Nap1l4, Ndufb8, Ndufs7, Nfyc, Nisch, Nit1, Nkg7, Nop53, Notch1, Npm1, Nr1h3, Nubp1, Nudt21, Orm1, Oxa1l, Pbx2, Pgghg, Pgls, Pias1, Pik3cd, Pitpnm1,
Pla2g1b, Plac8, Plec, Pnrc2, Pold4, Ppan, Ppp1ca, Ppp1cc, Ppp1r18, Prdx1, Prex1, Prg2, Prkag1, Prkd3, Prph, Psma1, Psma4, Psmb10, Psmb3, Psmb7, Psmb9, Psmc4, Psmd13, Psmd3, Psme1,
Ptp4a3, Ptpn18, Pts, Pttg1ip, Puf60, Pycard, Rab11b, Rab8b, Raly, Rarres2, Rasa3, Rexo2, RGD1561181, Rhog, Rmnd5a, Rnaset2, Rpl10, Rpl10a, Rpl12, Rpl21, Rpl29, Rpl32, Rpl39, Rpp30, Rps10,
Rps15, Rps17, Rpsa, RT1-Da, RT1-DMa, RT1-DMb, S100a4, S100a9, Samm50, Sdf2l1, Sdhb, Selenop, Selenow, Septin1, Septin2, Serp1, Serping1, Sert1, Sft2d1, Shank3, Slc25a3, Slc45a3, Slc48a1, Slu7, Smad5,
Sparc, Spc24, Srd5a3, Srrm1, Srrm2, Srsf5, Stat2, Stip1, Stk10, Stmp1, Strn4, Swi5, Sycn, Syk, Tagln, Taldo1, Tbca, Tcof1, Tk1, Tln1, Tmbim6, Tmem14c, Tmem176a, Tnip1, Tns1,
Tob2, Tpm4, Trak2, Trim28, Trir, Trrap, Ttyh3, Tuba1b, Tubb4b, Tubb5, Tyrobp, Ubr4, Ucp2, Unc45a, Usf2, Usp5, Vcam1, Vim, Vps29, Vps36, Vsir, Wbp2, Ybx1, Ypel3, Ywhag,
Ywhah, Zcchc7, Zeb1, Zfp414, Znrf1

Down-regulated or lower (270):
Abhd8 Abi3bp Acaa2 Adora3 Adss2 Akap4 Alad Alas2 Alox15 Alpk3 Ankmy2 Ankrd10 Ankrd13c Anp32e Anxa1 Arf4 Arl8b Asic3 Asxl1 Atg12 Atp5f1a Atp6ap2 Atp6v1a Aurkb B3GNT1
Baat Banf1 Bpgm Bri3 Brox Btbd1 Btf3 Bzw2 C1h9orf40 C1qbp Ca2 Calm2 Calm3 Capn15 Carhsp1 Ccl6 Ccni Cd36 Cdc50a Cdk1 Cdk11bl1 Cdkn2c Cdr2 Cdv3l1 Cept1
Chst10 Churc1 Ciao2b Cib1 Cisd1 Ckap5 Clec4a3 Clns1a Clp1 Cr1l Cstb Dapk1 Ddx42 Ddx6 Derl1 Dnaja2 Dnajc9 Dusp2 Dusp7 Dync1i2 Eef1e1 Egln1 Eif3h Eif4e Emb
Faap24 Fam174a Fcgrt Fech Fen1 Fundc1 G3bp2 Gapvd1 Ghdc Gins1 Gldc Glod5 Glul Gmfg Gpbp1 Gpha2 Gpnmb Gripap1 Gsta2 Guk1 Haus4 HIAT1 Hmga2 Hnrnpk Hnrnpm
Hrg Hspe1 Ibsp Immt Inhbe Itpa Ivns1abp Jchain Katnbl1 Kcna2 Pnp Kmt2c Kmt5a Kti12 Lage3 Lcp1 Ldhal1 LOC120102456 LOC690109 Lrba Lsm5 Ltap1 Lyl1 Lypla2 Macroh2a1
Map4k3 Marcks Memo1 Mgat3 Mgp Mier1 Mkrn1 Mmp14 Mmp2 Mpp1 Mrfap1 Mrps5 Mrps7 Msl1 Mta2 Mthfd2 Ndufb11 Nipsnap3a Nlgn2 Nme2 Notch2 Nptxr Nup93 Nxt1 Osbpl9
Otud4 Pabir1 Pacc1 Papola Papss1 Pcbp1 Pdcd6ip Pecr Pgam1 Pgap6 Phb2 Pilrb2l2 Pkd2 Pklr Pld2 Plin3 Polr2g Pon2 Popdc2 Ppa1 Ppp1cb Ppp2r5c Ppp4r3a Prelid1 Prps1
Prr13 Ptcd3 Ptgds Ptpa Ptpn6 Rab5if Rab6a Racgap1 Rai14 Ran Ranbp9 Rbbp7 Rbm39 RGD1564906 Rmi1 Rnps1 Rpl23 Rpl35a Rpl6 Rps20 Rps3a Rps6 Rps8 Rrm1 Rrp7a
Rsad2 Rsl1d1 Sars1 Scn4a Sec11a Selenof Serbp1 Serpini2 Shmt2 Sirt7 Skap2 Slc20a2 Slc30a9 Slc40a1 Slc4a1 Slc6a18 Slc7a12 Slpi Snrnp27 Snrpel1 Snx5 Spcs3 Spon2 Stmn1 Stradb
Stt3b Stx1b Sub1 Tacr1 Tceal8 Tcp1 Tent2 Tfrc Tgfbr1 Tgoln2 Tmcc2 Tmed7 Tmed9 Tmpo Tnf Top1 Tprg1l Tpt1 Trappc13 Trim27 Trnt1 Tspan3 Txn1 Txnip Uba2
Ube2f Ube2j2 Ubl3 Uqcrh Urod Usp14 Usp2 Vdac2 Vdac3 Vdr Vegfa Vps51 Vps72 Wdr13 Xpo7 Ybx3 Zc3h7a Zfand6 Zfc3h1 Zup1

Gene set: Lead (II) Acetate-200 mg/kg in Saline-Rat-Spleen-0.25d
